Organism: Homo sapiens
Source: Harmonizome dataset CMAP Signatures of Differentially Expressed Genes for Small Molecules
Set type: small molecule perturbation
Association: gene-small molecule associations by differential expression of gene following small molecule perturbation
Measurement: gene expression by microarray

Increased expression (100):
- ACKR5 (atypical chemokine receptor 5)
- AGAP2 (ArfGAP with GTPase domain, ankyrin repeat and PH domain 2)
- AHI1 (Abelson helper integration site 1)
- AJAP1 (adherens junctions associated protein 1)
- ALDOB (aldolase, fructose-bisphosphate B)
- ALK (ALK receptor tyrosine kinase)
- ANGEL2 (angel homolog 2)
- ANXA2P1 (annexin A2 pseudogene 1)
- APOC1 (apolipoprotein C1)
- ARHGEF6 (Rac/Cdc42 guanine nucleotide exchange factor 6)
- ARVCF (ARVCF delta catenin family member)
- ATG10 (autophagy related 10)
- ATN1 (atrophin 1)
- BEGAIN (brain enriched guanylate kinase associated)
- BRINP2 (BMP/retinoic acid inducible neural specific 2)
- CA5B (carbonic anhydrase 5B)
- CBLIF (cobalamin binding intrinsic factor)
- CD1E (CD1e molecule)
- CD2 (CD2 molecule)
- CD79A (CD79a molecule)
- CD79B (CD79b molecule)
- CDA (cytidine deaminase)
- CFHR4 (complement factor H related 4)
- CLEC4M (C-type lectin domain family 4 member M)
- CLTB (clathrin light chain B)
- COL4A2 (collagen type IV alpha 2 chain)
- COQ8B (coenzyme Q8B)
- CSF2RA (colony stimulating factor 2 receptor subunit alpha)
- CTNS (cystinosin, lysosomal cystine transporter)
- CYLD (CYLD lysine 63 deubiquitinase)
- DGCR8 (DGCR8 microprocessor complex subunit)
- DNAI4 (dynein axonemal intermediate chain 4)
- DUSP6 (dual specificity phosphatase 6)
- EPHB2 (EPH receptor B2)
- FAM120C (family with sequence similarity 120 member C)
- FKRP (fukutin related protein)
- FN1 (fibronectin 1)
- GRM3 (glutamate metabotropic receptor 3)
- H1-4 (H1.4 linker histone, cluster member)
- HAAO (3-hydroxyanthranilate 3,4-dioxygenase)
- HAND1 (heart and neural crest derivatives expressed 1)
- HOXA1 (homeobox A1)
- HOXA4 (homeobox A4)
- IFITM1 (interferon induced transmembrane protein 1)
- IFT27 (intraflagellar transport 27)
- IL1RN (interleukin 1 receptor antagonist)
- IMPG2 (interphotoreceptor matrix proteoglycan 2)
- LGALS9 (galectin 9)
- MACF1 (microtubule actin crosslinking factor 1)
- MAN1C1 (mannosidase alpha class 1C member 1)
- MCM3AP (minichromosome maintenance complex component 3 associated protein)
- ME3 (malic enzyme 3)
- MEF2C (myocyte enhancer factor 2C)
- MEF2D (myocyte enhancer factor 2D)
- MMP14 (matrix metallopeptidase 14)
- MRAS (muscle RAS oncogene homolog)
- MRC2 (mannose receptor C-type 2)
- MTHFR (methylenetetrahydrofolate reductase)
- MTMR8 (myotubularin related protein 8)
- MYRF (myelin regulatory factor)
- NFATC1 (nuclear factor of activated T cells 1)
- NNAT (neuronatin)
- NOL12 (nucleolar protein 12)
- NUP54 (nucleoporin 54)
- OMG (oligodendrocyte myelin glycoprotein)
- ONECUT1 (one cut homeobox 1)
- PAIP2B (poly(A) binding protein interacting protein 2B)
- PDLIM4 (PDZ and LIM domain 4)
- PLAAT2 (phospholipase A and acyltransferase 2)
- POM121 (POM121 transmembrane nucleoporin)
- POPDC3 (popeye domain cAMP effector 3)
- PXDC1 (PX domain containing 1)
- RBM34 (RNA binding motif protein 34)
- RUFY3 (RUN and FYVE domain containing 3)
- S100A7 (S100 calcium binding protein A7)
- S100A8 (S100 calcium binding protein A8)
- SAYSD1 (SAYSVFN motif domain containing 1)
- SCN4A (sodium voltage-gated channel alpha subunit 4)
- SEMA4G (semaphorin 4G)
- SIRT4 (sirtuin 4)
- SLC15A1 (solute carrier family 15 member 1)
- SPEG (striated muscle enriched protein kinase)
- SPHK2 (sphingosine kinase 2)
- SULT1B1 (sulfotransferase family 1B member 1)
- TBC1D1 (TBC1 domain family member 1)
- TDRKH (tudor and KH domain containing)
- TEX15 (testis expressed 15, meiosis and synapsis associated)
- TICAM1 (TIR domain containing adaptor molecule 1)
- TNFRSF25 (TNF receptor superfamily member 25)
- TSC2 (TSC complex subunit 2)
- TSC22D2 (TSC22 domain family member 2)
- TSKS (testis specific serine kinase substrate)
- TULP2 (TUB like protein 2)
- USP20 (ubiquitin specific peptidase 20)
- VPS53 (VPS53 subunit of GARP complex)
- WNT16 (Wnt family member 16)
- WSCD1 (WSC domain sialate O sulfotransferase 1)
- XIAP (X-linked inhibitor of apoptosis)
- ZNF197 (zinc finger protein 197)
- ZNF646 (zinc finger protein 646)

Decreased expression (99):
- DAPK3 (death associated protein kinase 3)
- CYP1A1 (cytochrome P450 family 1 subfamily A member 1)
- FKBP10 (FKBP prolyl isomerase 10)
- FMOD (fibromodulin)
- SLC7A2 (solute carrier family 7 member 2)
- RPGRIP1L (RPGRIP1 like)
- IFNA14 (interferon alpha 14)
- ZFP30 (ZFP30 zinc finger protein)
- CLASRP (CLK4 associating serine/arginine rich protein)
- TSC22D4 (TSC22 domain family member 4)
- GLB1L (galactosidase beta 1 like)
- NDE1 (nudE neurodevelopment protein 1)
- FILIP1L (filamin A interacting protein 1 like)
- C4BPA (complement component 4 binding protein alpha)
- G6PD (glucose-6-phosphate dehydrogenase)
- TMEM120B (transmembrane protein 120B)
- TRAIP (TRAF interacting protein)
- TUBA3C (tubulin alpha 3c)
- TRIM25 (tripartite motif containing 25)
- ENOX1 (ecto-NOX disulfide-thiol exchanger 1)
- BIRC7 (baculoviral IAP repeat containing 7)
- RAC3 (Rac family small GTPase 3)
- AKAP12 (A-kinase anchoring protein 12)
- ADTRP (androgen dependent TFPI regulating protein)
- RAB36 (RAB36, member RAS oncogene family)
- TOR4A (torsin family 4 member A)
- RNF25 (ring finger protein 25)
- PEX26 (peroxisomal biogenesis factor 26)
- MAP3K20 (mitogen-activated protein kinase kinase kinase 20)
- NCALD (neurocalcin delta)
- ATG16L1 (autophagy related 16 like 1)
- RNF146 (ring finger protein 146)
- LHX6 (LIM homeobox 6)
- GSTA4 (glutathione S-transferase alpha 4)
- ZNF358 (zinc finger protein 358)
- STON1 (stonin 1)
- CBL (Cbl proto-oncogene)
- NPM3 (nucleophosmin/nucleoplasmin 3)
- ITGA3 (integrin subunit alpha 3)
- GNA14 (G protein subunit alpha 14)
- TCTN2 (tectonic family member 2)
- ZNF484 (zinc finger protein 484)
- MCOLN1 (mucolipin TRP cation channel 1)
- NALF1 (NALCN channel auxiliary factor 1)
- IRF2BP1 (interferon regulatory factor 2 binding protein 1)
- FBXL2 (F-box and leucine rich repeat protein 2)
- ABHD4 (abhydrolase domain containing 4, N-acyl phospholipase B)
- DUSP13B (dual specificity phosphatase 13B)
- DOC2A (double C2 domain alpha)
- ZFHX3 (zinc finger homeobox 3)
- ZNF747 (zinc finger protein 747)
- TAOK1 (TAO kinase 1)
- STAG3L4 (STAG3 cohesin complex component like 4 (pseudogene))
- GTF2I (general transcription factor IIi)
- ZBTB33 (zinc finger and BTB domain containing 33)
- TYRP1 (tyrosinase related protein 1)
- FLJ11710
- ELSPBP1 (epididymal sperm binding protein 1)
- SPIDR (scaffold protein involved in DNA repair)
- LIF (LIF interleukin 6 family cytokine)
- PLEKHA2 (pleckstrin homology domain containing A2)
- CTC1 (CST telomere replication complex component 1)
- CCDC71 (coiled-coil domain containing 71)
- TONSL (tonsoku like, DNA repair protein)
- ERCC4 (ERCC excision repair 4, endonuclease catalytic subunit)
- DNM1 (dynamin 1)
- PITPNM1 (phosphatidylinositol transfer protein membrane associated 1)
- PCDH17 (protocadherin 17)
- SCYL2 (SCY1 like pseudokinase 2)
- ZNF551 (zinc finger protein 551)
- RAB3IL1 (RAB3A interacting protein like 1)
- PLCD1 (phospholipase C delta 1)
- GNA13 (G protein subunit alpha 13)
- TTBK2 (tau tubulin kinase 2)
- MYO1E (myosin IE)
- SLC22A4 (solute carrier family 22 member 4)
- LHX1 (LIM homeobox 1)
- ASIC3 (acid sensing ion channel subunit 3)
- C8ORF60
- MBTPS2 (membrane bound transcription factor peptidase, site 2)
- NXPH4 (neurexophilin 4)
- ADCY7 (adenylate cyclase 7)
- CAMK1 (calcium/calmodulin dependent protein kinase I)
- LARP6 (La ribonucleoprotein 6, translational regulator)
- H3C6 (H3 clustered histone 6)
- GPT (glutamic--pyruvic transaminase)
- EXD3 (exonuclease 3'-5' domain containing 3)
- STRN (striatin)
- B3GNT4 (UDP-GlcNAc:betaGal beta-1,3-N-acetylglucosaminyltransferase 4)
- UPP1 (uridine phosphorylase 1)
- GCNT1 (glucosaminyl (N-acetyl) transferase 1)
- FGF4 (fibroblast growth factor 4)
- LRCH1 (leucine rich repeats and calponin homology domain containing 1)
- TBC1D2 (TBC1 domain family member 2)
- CATSPERZ (catsper channel auxiliary subunit zeta)
- CDK6 (cyclin dependent kinase 6)
- CHM (CHM Rab escort protein)
- PPT2 (palmitoyl-protein thioesterase 2)
- LZTS3 (leucine zipper tumor suppressor family member 3)

Gene set: deferoxamine-3842
